# Mapping Allelome Tissue-Specific Allelic GSE75957 20

Organism: Mus musculus
Source: Enrichr library RNAseq Automatic GEO Signatures Mouse
Set type: genes differentially expressed between conditions of a GEO RNA-seq study

Up-regulated or higher (250):
Atp5f1a, Sacs, Rhobtb3, Retreg1, Nedd4, Tln2, Actc1, Usp28, Map3k20, Cspg4, Slc25a4, Cox7a1, Ppp1r12b, Tmem38a, Crat, Zfp521, Nbea, Actn2, Lama4, Ank2, Uqcrb, Homer1, Dmpk, Pdk1, Myom1,
Pdha1, Rnf207, Eci1, Myh7, Uqcrc1, Sod2, Palld, Svil, Itpr2, Anxa6, Postn, Gyg1, Sdhd, Atp5pd, Strip2, Ccdc141, Cox5b, Acsl1, Sdhb, Casq2, Clasp1, Plaat3, Adcy6, Hey2, Fry,
Pygb, mt-Co3, Alpk2, Kif26b, Nipsnap2, Mtrnr2l7, Aldoa, Slc8a1, Idh2, Pygm, Fbn2, Fhod3, Aqp1, Scn5a, Ssbp2, Myh7b, Col4a5, S100a1, Pgam2, Tpm1, Ptbp2, Gask1b, Klhl23, Nfib, Nebl,
Atp5f1c, Prox1, Atp5po, Myom2, Sox4, Knl1, Ptprd, Cacna1c, Myl9, Tbx20, Sorbs2, Pkia, Nnt, Ehbp1l1, Rbms3, Mtus2, Sulf1, Sh3bgr, Armcx3, Tceal8, Pcdh7, Pdzrn3, Gm42669, Ppp1r3b, Cd81,
Sspn, Ndufs1, Mef2c, Mpdz, Prc1, Ppp1r14c, Popdc2, Corin, Pam, Ndufb5, Ak1, Atp5if1, Txlnb, Gbe1, Phf20l1, Myh6, Csrp3, Rhoq, Dpysl3, Myl3, Nf1, Smpx, Cox6b1, Gas6, Gja1,
Pde3a, Tet1, Lmo7, Ndufb4c, Cluh, Pfkm, Alpk3, Rpl35, Ndufa5, Trim55, Tnnc1, Vcam1, Gm21769, Sptb, Cav1, Lama2, Lrrfip1, Prkaa2, Acaa2, 1110002E22Rik, Asb2, Agl, Mdh1, Fhl2, Nrp1,
Igf2r, Il13ra1, Ndufb8, Cox7b, Lbh, Jph2, Ttn, Cemip2, Synpo2l, Hadha, Tmod1, Chchd3, Vps13d, Acot13, Rabgap1l, Lclat1, Rragd, Ivns1abp, Cxadr, Rbm20, Ncapd2, Idh3a, Cox6c, Hipk3, Nfia,
Cycs, Abcc9, Uqcrh, Asph, Pln, Hk1, Mbnl1, Ide, Ryr2, Prkaca, Gata6, Sdha, Irs1, Cryab, Dpysl2, Bcam, Cavin2, Hspb7, Atp5f1b, Myl4, Gng2, Myocd, Uqcrfs1, Ndufv2, Grb10,
Atp5mk, Fyco1, Ppm1k, Arhgap35, Hmcn1, Ndrg2, Dmd, Antxr2, Mylk3, Mybpc3, Fabp4, Tnnt2, Eno3, Ndufa12, Tmem47, Aldh1l2, Trib2, Zbtb20, Ldb3, Cdh2, Syne1, Atp2a2, Acacb, Srl, Tnni1,
Atp5mf, Sdhc, Aco2, Lrrc39, Myzap, Mef2a, Pdhb, Plce1, Flnc, Hopx, Nexn, Ndufb9, Ppip5k2, Coxfa4, Msi2, Ndufv3, Cap2, Tspan12, Sucla2, Ppp1r3c, Pbx1, Vim, Cdh13, Des, Usp13

Down-regulated or lower (250):
2900026A02Rik, Abhd2, Actg1, Actr2, Adcy7, Adgrf5, Adgrg6, Afap1l2, Ahcyl2, Amot, Anapc2, Ankrd13a, Ankrd33b, Anp32b, Anxa11, Anxa4, Ap2a2, Arf2, Por, Arhgef1, Arhgef5, Arhgef6, Ass1, Atp11a, Atp6v0c,
Atp6v0d1, Atxn10, Bahd1, Basp1, Baz2a, Bbx, Bcar3, Bclaf3, Brd3, Brpf3, Bsg, Btg2, C2cd2, Ca2, Cald1, Cd164, Cd63, Cd9, Cdc73, Cdh3, Cdh5, Cdkn1c, Chp1, Cited2, Clip2,
Cmtm4, Creb3, Csnk1d, Ctdspl, Cul4b, Cyb5r3, Dhcr24, Dlg5, Dock5, Dock8, Dsc2, Dusp9, Dynll2, Ehd1, Eif1, Eif1a, Eif5b, Entpd1, Epas1, Epn3, Eps8l2, Erlin2, Errfi1, Etl4, Ets2,
Exoc3l4, Ext2, Ezr, Fbxl19, Fbxo21, Flnb, Flvcr2, Fn1, Fstl3, Furin, Gata2, Gigyf2, Gm13340, Gm13341, Gm15542, Gm2a, Gnb1, Gng12, Gprc5c, Hand1, Helz, Hexb, Hic2, Hmgn5, Hsd17b11,
Igfbp2, Inf2, Iqgap2, Itga3, Itga5, Itpk1, Jade1, Jade3, Jup, Kazn, Kdm1b, Khnyn, Kit, Klf13, Klhl13, Krt18, Krt19, Krt7, Krt8, Lama1, Las1l, Lasp1, Lepr, Lgals9, Lima1,
Llgl2, Lrp10, Maged1, Maoa, Marcksl1, Mbnl3, Mme, Mta3, Psap, Mtmr4, Mvp, Myh9, Myof, N4bp2, Nabp1, Naga, Natd1, Ncor2, Ndrg1, Nectin2, Niban2, Nid1, Noct, Nrk, Nucleolin,
Numb, Oaf, Otud5, P4hb, Pard6b, Pcbp1, Pdcd4, Pdlim1, Peg10, Peg3, Pex5, Phf13, Phf8, Phlpp2, Pip4k2c, Plbd1, Plekha6, Plekhh1, Plekhm1, Plpp3, Plvap, Plxnb1, Podxl, Poldip3, Procr,
Cap1, Ptbp3, Ralbp1, Rap2c, Rbms2, Rflnb, Rhox5, Ripor1, Rlim, Rnd2, Rnf4, Rnf44, Rpl10, Rps6ka1, Rrbp1, Rxra, Rybp, S100a6, Samd8, Sdc1, Sdc4, Sema4d, Septin4, Septin9, Serpine2,
Sfmbt2, Shisa5, Sin3b, Slc13a4, Slc16a3, Slc26a2, Slc2a1, Slc30a1, Slc30a4, Slc38a1, Slc38a4, Slc38a6, Slc39a14, Slc3a2, Slc40a1, Slc45a4, Slc4a2, Slc7a1, Slc7a5, Spen, Src, Stard8, Stxbp2, Tbrg1, Tdrp,
Tfrc, Tgoln1, Thbd, Tinagl1, Tle3, Tmbim6, Tmcc3, Tmem150a, Tmem37, Tnfaip2, Tnk2, Tpcn1, Trim25, Uaca, Uba6, Ube2h, Ube2o, Ube2z, Vat1, Wnk3, Zbtb10, Zfand2a, Zfp655, Zim1, Zwint

Study: GSE75957
